Etoposide-188 mg/kg in Corn Oil-Rat-Heart-3d
Rattus norvegicus, Enrichr library DrugMatrix

Set type: genes differentially expressed in rat or human cells and tissues after a compound
Resource: https://ntp.niehs.nih.gov/drugmatrix/

Up-regulated or higher (330):
Ezh1, Gdi2, Plcd1, Adgre5, Ptp4a3, Sumo3, Ghdc, Atp5mc2, Hhatl, Hbp1, Sfr1, Acaa2, Rnasek, Pdp1, Slc38a3, Atp1b1, Cryab, Sec31a, Scn1b, Lrp1, Cpt2, Banf1, Mtmr6, Nlgn2, Pecam1,
Trim28, Coq5, Ubr4, Clic4, Bzw2, Resf1, Tmod1, Cops4, Macrod1, Fkbp5, Arl6ip5, Atp5f1d, Canx, Cd36, Ltbp4, Ezr, Mrpl9, Mlip, Ankmy2, Slc48a1, G3bp2, Trim72, Sdhb, Tcea3, Cidea,
Nap1l4, Immt, Serping1, Jup, Mapk8ip1, Maf1, Hspb7, Ptpn11, Serf2, Hsbp1, Ctbp1, Npm1, Ndufs2, P4hb, Acadl, Tep1, Abhd18, Hcfc1r1, Bag3, Gpihbp1, Tnfsf12, Swi5, Itgb1, Fxr2, Clu,
Rai14, Hfe, Slc16a1, Oxa1l, Penk, Prkag1, Copa, Acads, Guk1, Dram2, Txndc15, Phospho1, Pdk1, Eif4ebp1, Anp32a, Atp9b, Alpk3, Mag, Emc3, Pola2, Popdc2, Pcsk6, Mrps5, Csrp3, Cstb,
Git1, Selenow, Pdrg1, Dgat2, Sorbs1, Atosb, Decr1, Spink8, Gstp1, Efnb3, Parm1, Glul, Coq10a, Sod2, Dazap1, Rpl10a, Tsc22d3, Ndufb10, Nr0b2, Akr1a1, Cul3, Fundc1, Pxmp2, Atp5mc3, Psma1,
Rapgef5, Ctdsp1, Rpl10, Ywhag, Ctsd, Cpt1a, Glod5, Folr1, Gabarap, Anp32e, C1qc, Nnt, Ttc1, Zc3h7b, Vamp5, Clic2, Sgcb, Tcp11l2, Cyp4b1, LOC100125365, Myh9, Ndufa10l1, Pln, Ppm1a, Bfar,
Rcan2, Tmem126a, Actn2, Coa5, Cox15, LOC690109, Stmp1, Cox6a2, Rraga, Tmem65, Ubl4a, Sparcl1, Rab11a, Msrb1, Pdk2, Rpl29, Ppm1b, Xdh, Rab11b, Fhl1, Ubqln4, Mylk3, Psmd3, Ndufs7, Ephx1,
Slc2a4, Stard7, Dennd5a, Chrna1, Slc25a20, Wipf3, Plbd2, Tmem14c, Pabir1, Hspb8, C20h6orf136, Mfge8, Wbp2, Mypn, Tjp1, Ppp2r1b, Phldb1, Scoc, Gpcpd1, Mrpl16, Psmb7, Arl8b, Ypel3, Acacb, Rere,
Klf9, Ehd2, Kmt5a, Dpp7, Slc12a7, Sox18, Atad1, Tns1, Igfbp6, Cox5a, Mrps16, Tmt1a, Pcmtd2, Sesn1, Ddc, Csrp1, Golga4, Efr3a, Nploc4, Postn, Cxcl11, Pfkm, Dsp, Kgd4, Ctsf,
Pdk4, Bzw1, Atp5mc1, Bgn, Pcbp4, Babam2, Higd2a, Srsf5, Mpc1, Kat2b, Snx33, Mtmr2, Plec, Uqcc1, Sorbs2, Vegfb, Ppp1cb, Nptn, Dusp7, Kiaa1191, Rgs5, Zfp330, Pfdn1, Pcsk7, Mrps23,
Clpp, Perp, Slc6a8, Kdelr1, Tmem50b, Isoc2b, Micos10, Rnf5, Tmem38a, Plat, Sf3b2, Rab29, Ndufb11, S100a1, Ppp2ca, Eif4a1, Usp5, Use1, Tp53i13, Lamb2, Pnpla2, Gpsm1, Tnni3k, Usp2, Napa,
Nr1d2, Herpud1, Ramp2, Rhoa, Plekhb2, Rtl8a, Fth1, Mgp, Cox8b, Rnf10, Lamtor2, Ucp2, Baiap2, Ca14, Atp5pb, Adamtsl4, Hmga2, Acat1, Prdx2, Selenop, Fgf1, Hbs1l, Btbd1, Mmrn2, Echs1,
Tmod4, Col6a3, Ivns1abp, Casq2, Nedd4, Tmem256, Lmcd1, Mcee, Stat3, Tle5, Nisch, Auh, Pde4dip, Bhlhe41, Hspg2, Cand2, Bckdk, Anapc5, Arf5, Ndufaf8, Rad23b, Cox14, Got2, Cs, Dlat,
Rhot1, Ckm, Marchf6, Bri3, Lamtor1

Down-regulated or lower (270):
Abcc1, Abra, Acot13, Acsl3, Acta1, Acta2, Adamts1, Adora3, Adprhl1, Ak3, Akap1, Alas1, Alas2, Ankrd10, Apoe, Arf4, Arhgap18, Arhgap21, Atf3, Atp2b1, Atp5f1a, Atp5mf, Bmal1, Bpgm, Btg2,
Cacna2d1, Calm3, Card19, Ccdc141, Ccl6, Ccn2, Ccnt2, Cdc42, Cdc50a, Cebpd, Cfl1, Chchd3, Ciapin1, Clpx, Cog3, Col6a1, Comt, Copb2, Coq3, Cox17, Cox18, Cox7a2l, Cpd, Cpne3, Cpt1b,
Crat, Cx3cl1, Cxxc5, Dcn, Dcph1, Ddi2, Ddx6, Depp1, Dmac1, Dmac2, Dnaaf9, Dnajc15, Doc2g, Dot1l, Dynll1, Dyrk2, Eef1b2, Egln1, Eif3h, Eln, Enc1, Ephx2, Fabp1, Fabp4, Fahd2a,
Fam162a, Fblim1, Fbxw5, Flna, Fmc1, Fos, Furin, G0s2, Gadd45gip1, Galnt2, Gbe1, Gda, Gfm1, Gja1, Hnrnpk, Hnrnpm, Hopx, Hprt1, Hrg, Hspa5, Hspa8, Hspe1, Ibsp, Idh3g, Ifrd1,
Igfbp5, Il6st, Ints13, Irf2bpl, Itgb1bp2, Kank1, Kcna2, Kdelr2, Klf4, Klf6, Kmt2b, Lamp1, Ldb3, Ldha, Ldhal1, Lix1l, Lman1, Lmod2, LOC120102456, Lrpprc, Lyz2, Marcks, Mcrip2, Mef2a, Mfn1,
Mfn2, Mgat3, Miga2, Mmp14, Mrpl18, Mrpl27, Mrpl42, Mrpl45, Mrps30, Mrps31, Msl2, Mtus1, Mxd4, Myadm, Mybpc3, Myl3, Ndufa3, Ndufa5, Ndufb7, Ndufb8, Ndufv2, Nexn, Nme2, Nomo1, Nrep,
Nsa2, Ntmt1, Obscn, Ola1, Otud4, Pacc1, Palm2akap2, Pcca, Pccb, Pdgfa, Pdia3, Pdlim3, Pecr, Pgam1, Pgap6, Phlda1, Pklr, Plaat3, Plac8, Plpp3, Pnrc1, Polr2f, Ppa1, Ppif, Prkd2,
Prph, Psma2, Psma4, Psmb3, Psmc1, Psmd2, Psme1, Psme2, Ptcd3, Qki, Rabl6, Raly, Rangrf, Rbis, Retreg1, RGD1561181, RGD1564906, RGD1565157, Rnpep, Rpl21, Rpl23, Rpl32, Rpl39, Rpl6, Rps11,
Rps17, Rps19, Rps20, Rps3a, Rps6, Rps8, Rrad, Rrp7a, RT1-Da, Rxrg, Samm50, Scn7a, Sdcbp, Secisbp2l, Sert1, Sh3bgr, Sik1, Slc25a4, Slc38a2, Sln, Smad5, Smap2, Snrpel1, Sparc, Spcs3,
St3gal6, Stt3b, Sub1, Tacr1, Tagln2, Tbca, Tcf4, Tcp1, Tfrc, Tgm2, Tie1, Timm10, Tln2, Tmcc2, Tmem263, Tmem41a, Tmem50a, Tmod3, Tnni3, Tob2, Tppp3, Tpt1, Trak1, Tsc22d4, Tuba1b,
Tubb4b, Txlnb, U2surp-ps1, Ugp2, Uqcrc2, Uqcrh, Urod, Vdac2, Vegfa, Vim, Wdr1, Wdr13, Wsb2, Xirp1, Xpo7, Ybx1, Ywhah, Zeb1, Zfp36, Zfp36l1
